# CRCGN017_MCF10A.TP53.M_24H:G20

Organism: Homo sapiens
Source: Harmonizome dataset Carcinogenome Chemical Perturbation Carcinogenicity Signatures
Set type: small molecule perturbation
Association: gene-small molecule perturbation associations by differential expression of gene following small molecule perturbation
Measurement: gene expression by L1000 assay

methylene chloride 32.93 um perturbation at 24 h in MCF10A.TP53.M (Carcinogenome)

Increased expression (8):
HMOX1, CHMP6, ABCC5, WFS1, PPP1R13B, TCTN1, HSD17B11, VPS28

Decreased expression (11):
DNAJA3, PCNA, VDAC1, SCYL3, PIH1D1, CCNL2, PANK2, MAVS, ANKRA2, CDKN2A, PCCB
